Gene set: BRD-K03519778
Species: Homo sapiens
Database: Harmonizome dataset LINCS L1000 CMAP Chemical Perturbation Consensus Signatures
Set type: small molecule perturbation
Association: gene-small molecule associations by differential expression of gene following small molecule perturbation
Measurement: gene expression by L1000 assay

Increased expression (229):
TWNK, ABL1, HK1, TRPV5, ZNF512B, PUM3, MYRIP, REXO2, CLDN6, ARIH2, SULT1E1, RAI14, MOS, PRDM11, GDPD5, DDX10, TTC31, ANO2, LYPLA2, NDE1, TRIOBP, NRL, SLC75A1, NOL6, CROCC,
EFHD2, ZBTB24, CHST11, CAPN6, RHOBTB2, TXNRD2, NOP14, SLC35F2, SLC25A6, GCFC2, ABCC2, NAGPA, MCMBP, SCAND1, SSH1, MAGEA12, NOP2, NR2F6, NME3, RGS19, USB1, PPM1F, TGFA, NRIP2, GPR3,
SNAPC4, ABHD17A, GALE, MAST2, LITAF, ARHGEF40, DNAJA3, FSTL4, SMO, TTI1, PHC2, CTSC, HOMER2, TSR3, CGB3, NLE1, HHIPL2, KCNMB4, ARSA, TEX41, HYAL2, CTDSP1, MCTP1, INTS9, ZNF711,
XCR1, H2BC13, COL9A3, MED15, TSPAN4, MAGEA1, FKBP11, ETV4, AXL, ABCC6, CEP72, COPZ1, SPATS2L, FOXN1, NOC3L, ASB9, CD1E, RIPOR1, RPL13P5, NDN, TBC1D22A, H3C1, DDX19A, CSNK1G2, SORBS3,
C1orf21, MPG, LAS1L, CAPN2, LIPC, RCC1L, PMFBP1, TGFBRAP1, CHAD, FSTL1, MAGEC1, CHST10, CD101, CYB561D2, THPO, LOXL3, NOP53, EMP3, PLSCR3, HHLA1, PHB2, DNAJC11, TNIP2, ASPSCR1, CACNA1G,
CSF2RB, SEPTIN9, PSTPIP1, RIN1, PLK2, CDH4, RGS12, ATXN2, SLC22A11, UTP20, CNOT2, MCAM, RCBTB2, CD1B, PDX1, TSKU, PDE4D, BTRC, SLCO2A1, STAB1, LOXL2, RBFA, SMUG1, TPD52L2, TEX261,
KSR1, F10, AQR, AKT1, CYP24A1, PIGG, ZNF500, CNOT7, RNF126, APBA3, IRAK1, TMEM223, ARHGEF10, ICAM2, ZNF8, RITA1, MYO19, SPPL2B, FOSL1, MS4A2, ZNF154, METTL1, DNMBP, TTC27, GUCY2F,
GPN2, SLC22A2, TRPM3, CAPRIN2, COMMD4, SLC6A13, AKR1D1, ALG3, FAM193A, STX2, DHX35, RNF216, INTS11, AQP3, TRAM2, SPON2, TMEM94, HAVCR1, H4C1, DSCR4, OR7C2, SFN, PFAS, C10orf95, PEX10,
FAM86B1, ACBD4, OSBP2, TUBBP5, JADE2, FUBP3, PUS1, C3orf36, EEF2KMT, GTF3C2, LHX1, ACR, DPM2, SNAPC5, CDC42BPA, MAGEB1, CRX, TMEM186, CNDP2, NKIRAS2, TRIM8, PRR5, PRKCQ, ZIC4, KCND1,
PMM2, LCT, MLLT11, PTPRD

Decreased expression (169):
NDP, PCMT1, SMARCD3, ACOX1, DEPTOR, MYNN, MAP3K5, GRAMD2B, GJA1, ARNT, TMEM47, SLC30A5, CEACAM1, VPS26A, USP33, RAB33A, TTC3, RBBP5, NTRK2, ATP6V1H, PAK6, RNF139, CHI3L1, SKAP2, SORT1,
WDR47, CASP3, MUC13, UTY, ACTA2, FUBP1, CNOT6, CDK1, PJA2, GMNN, CNOT8, ZNF44, RSBN1, NAPG, CPNE3, TAGLN3, RBM4B, IVNS1ABP, FAM131B, TMCO1, AKTIP, KLK10, GPD2, SLC25A4, GAPVD1,
EHF, HP, ELAVL4, MAPT, STX7, MAX, ARHGAP5, MFN1, TMOD1, ZNF14, LRRN3, ENTPD7, AK5, USP1, RGS7, CEPT1, ODC1, PREPL, GAS1, TFRC, UBXN4, TTC39A, GNG7, PRSS12, COL4A3,
FMR1, SEPHS2, AK4, SLC28A3, COLQ, TMEM9B, MAN1A1, CAPZA2, WASF1, HSPA13, GPM6A, HADHB, TRIM5, OLFM1, LMAN2, STMN2, B4GAT1, CRIPT, RPL27, MTDH, PCYOX1, TAF7, PTBP3, STMN4, STK38,
THBS2, TRAK2, PLA2G2A, EIF4A3, OGT, PPP3CB, KPNA2, ANKRD46, ZNF528, ZNF136, KLHL27, ZNF443, HBP1, NSD3, DOP1B, CELSR2, RAB27B, MAT2B, PDGFRA, ALAS1, MPC1, MYOM1, IRAK4, CLASP2, ZNF529,
SCAMP1, HSPB3, KCNK2, FGF7, UBE2D3, ZBTB18, EIF1AY, CRB1, PDCD4, AHCYL1, MPZL1, DDX3Y, ZDHHC8BP, UBE2W, SLC31A1, MIR600HG, TOP2B, RPS7, MAP1A, WLS, YTHDC1, KIFAP3, SUCLA2, CD22, CLEC11A,
MAPK1IP1L, COIL, GSTM3, OLR1, B3GALT2, SYBU, POU4F1, ASS1, RBM5, RAB3A, ANKHD1, ZNF451, PDCL, FBXL5, ZNF248, HPS5, SV2A, KLHL2, ZNF415
